Organism: Homo sapiens
Source: Harmonizome dataset Carcinogenome Chemical Perturbation Carcinogenicity Signatures
Set type: small molecule perturbation
Association: gene-small molecule perturbation associations by differential expression of gene following small molecule perturbation
Measurement: gene expression by L1000 assay

Increased expression (12):
- MYLK (myosin light chain kinase)
- GRWD1 (glutamate rich WD repeat containing 1)
- ADGRE5 (adhesion G protein-coupled receptor E5)
- DYRK3 (dual specificity tyrosine phosphorylation regulated kinase 3)
- PDIA5 (protein disulfide isomerase family A member 5)
- HBA1 (hemoglobin subunit alpha 1)
- MAPKAPK5 (MAPK activated protein kinase 5)
- PYCR1 (pyrroline-5-carboxylate reductase 1)
- IPO4 (importin 4)
- MAPK9 (mitogen-activated protein kinase 9)
- PCM1 (pericentriolar material 1)
- ZNF574 (zinc finger protein 574)

Decreased expression (13):
- KRT14 (keratin 14)
- MT2A (metallothionein 2A)
- MT1X (metallothionein 1X)
- TNIP1 (TNFAIP3 interacting protein 1)
- RBM34 (RNA binding motif protein 34)
- TUBG2 (tubulin gamma 2)
- ATP11B (ATPase phospholipid transporting 11B (putative))
- GLOD4 (glyoxalase domain containing 4)
- CIRSR (corepressor of RBPJ and splicing regulator)
- VPS9D1 (VPS9 domain containing 1)
- KRT7 (keratin 7)
- CCDC90B (coiled-coil domain containing 90B)
- ABCA6 (ATP binding cassette subfamily A member 6)

Set: CRCGN015_MCF10A_48H:E03
tin (ii) chloride 11.11 um perturbation at 48 h in MCF10A (Carcinogenome)
